# CRCGN013_HEPG2_24H:I04

Organism: Homo sapiens
Source: Harmonizome dataset Carcinogenome Chemical Perturbation Carcinogenicity Signatures
Set type: small molecule perturbation
Association: gene-small molecule perturbation associations by differential expression of gene following small molecule perturbation
Measurement: gene expression by L1000 assay

aroclor 1260 4.8 um perturbation at 24 h in HEPG2 (Carcinogenome)

Increased expression (30):
ABCC5, CHMP6, LCN2, CIAO3, CBR3, CNPY3, P4HTM, CXCL2, ANO1, PPP1R13B, KCNK1, MAST2, MCM3, SFTPB, INPP4B, RRAGA, CLPX, NOSIP, FCHO1, GSTZ1, GPER1, SSBP2, NFATC4, UGT2B15, ADRA2C,
PENK, CHEK2, RAB11FIP1, TBXA2R, SAYSD1

Decreased expression (36):
- IARS2 (isoleucyl-tRNA synthetase 2, mitochondrial)
- LDHD (lactate dehydrogenase D)
- SLC35F2 (solute carrier family 35 member F2)
- YME1L1 (YME1 like 1 ATPase)
- HSD17B11 (hydroxysteroid 17-beta dehydrogenase 11)
- THAP11 (THAP domain containing 11)
- DNAJA3 (DnaJ heat shock protein family (Hsp40) member A3)
- NGRN (neugrin, neurite outgrowth associated)
- PCNA (proliferating cell nuclear antigen)
- ZDHHC6 (zDHHC palmitoyltransferase 6)
- ADI1 (acireductone dioxygenase 1)
- SLC7A5 (solute carrier family 7 member 5)
- TARBP1 (tRNA guanosine 2 -O-methyltransferase TARBP1)
- CCDC86 (coiled-coil domain containing 86)
- CDKN1B (cyclin dependent kinase inhibitor 1B)
- CHMP4B (charged multivesicular body protein 4B)
- CASP7 (caspase 7)
- ZNF586 (zinc finger protein 586)
- CNDP2 (carnosine dipeptidase 2)
- TXNDC9 (thioredoxin domain containing 9)
- GTPBP8 (GTP binding protein 8)
- MAPK13 (mitogen-activated protein kinase 13)
- ZW10 (zw10 kinetochore protein)
- AZGP1 (alpha-2-glycoprotein 1, zinc-binding)
- STUB1 (STIP1 homology and U-box containing protein 1)
- NVL (nuclear VCP like)
- PLEKHJ1 (pleckstrin homology domain containing J1)
- URB2 (URB2 ribosome biogenesis homolog)
- TRIB3 (tribbles pseudokinase 3)
- KIF21B (kinesin family member 21B)
- IDH1 (isocitrate dehydrogenase (NADP(+)) 1)
- ALDH7A1 (aldehyde dehydrogenase 7 family member A1)
- SLC2A6 (solute carrier family 2 member 6)
- ST6GALNAC2 (ST6 N-acetylgalactosaminide alpha-2,6-sialyltransferase 2)
- HMGCS1 (3-hydroxy-3-methylglutaryl-CoA synthase 1)
- TRIAP1 (TP53 regulated inhibitor of apoptosis 1)
